GSE196699_7_v_5_prdm16_mouse
Mus musculus (genes given as human orthologs), Harmonizome dataset RummaGEO Gene Perturbation Signatures

wt+shscr+camp inguinal white adipoctyes mrna rep. strain c57bl/6 wild type perturbation scramble shrna 3' 5' cyclic amp adipocytes vs prdm16 ko+shscr+vehicle inguinal white adipoctyes mrna rep. strain c57bl/6 knockout perturbation scramble shrna vehicle adipocytes (RummaGEO, )

Study: GSE196699
Link: https://rummageo.com/term-search?q=GSE196699
Set type: gene perturbation
Association: gene-gene perturbation associations by differential expression of genes across RNA-seq samples from NCBI GEO
Measurement: gene expression by RNA-seq

Increased expression (774):
ABCG2, ABL2, ABLIM1, ABRACL, ACTA2, ACTB, ACTN1, ACTN4, ACTR3, ADAM12, ADAM33, ADAMTS6, ADAMTSL5, ADAR, ADAT2, ADCY7, ADCYAP1R1, ADD1, ADGRE5, ADH1C, ADK, ADM, ADNP2, ADRA1D, AFDN,
AFF4, AIDA, AJUBA, AKAP12, AKT3, ALS2, AMDHD2, AMOT, AMOTL1, AMOTL2, ANKFY1, ANKMY2, ANKRD12, ANKRD28, ANKRD34A, ANLN, ANO6, ANXA1, ANXA3, ANXA4, ANXA5, ANXA6, ANXA7, AOPEP, AP1S2,
AP3D1, APOBEC1, APPL2, ARC, ARHGAP1, ARHGAP10, ARHGAP18, ARHGAP21, ARHGAP31, ARHGEF10, ARHGEF10L, ARHGEF17, ARHGEF25, ARID5B, ARL8A, ARMC12, ARMCX3, ARPC2, ARPC5, ASAP1, ASB13, ATF6, ATOH8, ATOSA, ATP2C1,
ATP6V0B, ATP6V1B2, ATP6V1C1, ATP6V1D, ATP8B1, ATXN1, AXL, B3GALNT1, B4GALNT1, BACH2, BCAR1, BCL2, BCL2L1, BDNF, BID, BLTP3B, BOC, BOK, BPTF, C1orf198, CAB39L, CACNA1G, CALD1, CAMK2D, CAP1,
CAPG, CAPN2, CAV1, CAV2, CAVIN3, CCDC80, CCDC88C, CCDC93, CCL2, CCN1, CCN2, CCN3, CCN4, CCND1, CD109, CD248, CD274, CDC42EP3, CDH2, CDH3, CDK14, CDK5R2, CDK6, CDKN2B, CDS2,
CEMIP, CFL1, CFL2, CH25H, CIC, CIPC, CITED2, CLCN7, CLIC4, CLIP2, CMPK2, CMTM3, CNN2, CNN3, COL12A1, COL4A5, COL6A3, COL8A1, COL8A2, COMMD3, COMT, CORO1B, CORO1C, CPB2, CPEB1,
CRACD, CRIM1, CRIP2, CRYBG3, CSF1, CSPG4, CSRP1, CTDSP1, CTDSP2, CTNS, CTSA, CTSK, CTTNBP2NL, CUX1, CXCL12, CYB5R1, CYTH3, DAG1, DAP, DAXX, DBN1, DCLK2, DDB1, DENND1B, DENND4A,
DHRS9, DHX58, DIAPH2, DIP2C, DKK2, DLC1, DNAAF9, DNAJB4, DNAJC13, DOCK5, DOT1L, DPP7, DPY19L1, DPYSL3, DSTN, DTX3L, DUSP12, DUSP3, DUSP5, DUSP7, DYNC1H1, DYNC1I2, DZIP1L, EBF1, EEF2K,
EGR1, EGR2, EHBP1L1, EHD2, EHD4, EID1, EIF2AK4, EIF4EBP1, EMP1, EMP3, EMX2, ENPP1, EOGT, EPB41L2, EPHX1, ESYT2, ETS1, ETV4, EVA1B, EXOC4, EXT1, EZH1, F2R, FADS1, FADS2,
FAM110B, FAM13B, FAM168B, FAM171A1, FAM171B, FARP1, FAT1, FBLIM1, FBXL17, FBXO32, FER, FERRY3, FGD3, FHDC1, FHL1, FHL2, FHL3, FILIP1L, FLNA, FLNB, FLNC, FLRT2, FLT1, FMN1, FN1,
FNBP1, FOXG1, FOXS1, FRMD4A, FRMD6, FSCN1, FXYD1, FZD2, FZD5, G0S2, GALM, GALNT17, GALNT18, GALNT5, GARRE1, GAS6, GASK1B, GDNF, GHRL, GJB2, GLIPR2, GNB4, GPNMB, GPR149, GPR161,
GPR176, GPRIN3, GPSM2, GPX1, GPX3, GPX8, GREB1, GREM1, GREM2, GRK6, GRN, GSDMD, GULP1, GXYLT2, H6PD, HACD4, HAUS7, HBEGF, HCK, HEATR5A, HEXA, HIP1, HIPK2, HIVEP3, HMGA1,
HMGA2, HS1BP3, HSPA1A, HTR1B, HTR2A, IFFO2, IFIH1, IFIT2, IGF2BP2, IGLON5, IKBKE, IKZF2, IL17RD, ILK, INF2, INPP5K, INPPL1, INSYN1, IPO5, IQGAP1, IQGAP3, IRAK2, IRS1, ITGA11, ITGA5,
ITGB1, ITGB5, ITPRIPL2, ITSN2, KANK2, KCNAB1, KCNK2, KCTD10, KIDINS220, KIFC3, KITLG, KLF3, KLF5, KLF6, KLHDC2, KLHDC8A, KLHL5, LAMA2, LAMC1, LAMC2, LANCL3, LARGE1, LASP1, LAYN, LBH,
LDLRAD4, LFNG, LGALS1, LGALS3, LGALSL, LGR6, LIFR, LIMA1, LIMK2, LIMS1, LIMS2, LMO7, LMOD1, LOXL3, LPIN1, LPIN3, LPP, LRCH1, LRCH3, LRIG1, LRRCC1, LRRFIP1, LRRFIP2, LRRK1, LTBP3,
LURAP1L, LUZP1, LYST, LZTS2, M6PR, MAFK, MAN1C1, MAN2B2, MAOA, MAP1B, MAP2K3, MAP4, MAPK6, MAPRE2, MARCKS, MAST2, MBNL1, MBNL2, MCU, MEF2A, MEF2C, MEGF10, METRNL, MEX3C, MFSD1,
MGAT3, MGAT4B, MICAL2, MICU1, MID1IP1, MMP11, MMP14, MOB3A, MOV10, MPDZ, MPRIP, MRTFA, MSN, MSRB3, MSTO1, MTA1, MTUS1, MX1, MXRA7, MXRA8, MYADM, MYCBP2, MYH10, MYL6, MYL9,
MYLIP, MYLK, MYO10, MYO1C, MYO1E, MYO5A, MYO9B, MYOF, NAA20, NACC2, NAGK, NARS1, NAV2, NBL1, NBN, NCAM1, NCOA3, NCS1, NDST1, NEDD4, NEDD9, NEK7, NEURL1B, NFE2L1, NFIC,
NFIX, NGEF, NHLRC2, NIBAN2, NKD2, NLN, NLRC5, NMT2, NOTCH1, NREP, NRG1, NRP2, NUAK1, NUAK2, NUP188, NXPH3, OAS3, OSBPL1A, OSBPL5, OTUD1, OXR1, PACS2, PACSIN2, PALLD, PALM,
PAMR1, PARP10, PARP11, PARP12, PARP14, PARP9, PARVA, PAWR, PCBP4, PCDH19, PCDH7, PDE1B, PDE4A, PDGFRB, PDLIM1, PDLIM2, PDLIM5, PDLIM7, PDRG1, PEA15, PEAK1, PEAR1, PFN1, PGRMC1, PHKA2,
PHLDB1, PHLDB2, PI4KA, PIEZO1, PIK3R5, PIMREG, PITPNM2, PITRM1, PKD1, PKIG, PKP2, PLCD3, PLCXD2, PLEKHA4, PLEKHG2, PLEKHH2, PLEKHO2, PLK2, PLS3, PLTP, PLXDC1, PLXNA1, PLXNB2, POSTN, PPFIA1,
PPFIBP1, PPP1R12B, PPP1R13L, PPT1, PREX2, PRKAB2, PRKAR2A, PRKCI, PRKG2, PRRX2, PRSS23, PRUNE2, PSMA1, PSMB10, PSMD8, PTCH2, PTCHD4, PTGER4, PTK2B, PTPA, PTPN11, PTPN14, PTPN21, PTPRZ1, PWWP2B,
PWWP3B, PXDN, RAB31, RAB32, RAB3GAP2, RAB7B, RALGAPA1, RASA1, RASA4, RASSF8, RBBP7, RBFOX2, RBPJ, RCAN3, RENBP, RERG, RETREG1, RGL1, RGS16, RHBDF1, RHEB, RHOBTB3, RIGI, RIN1, RIN2,
RIPOR1, RNF114, RNF181, RNF213, RNF31, RNFT1, RNPEP, ROCK2, RRAGC, RRP8, RSAD2, RSPO2, RSU1, RTN4, RUSC2, S100A16, S100A4, SAMD14, SAMD4A, SAMD4B, SAMD9L, SBF2, SCFD2, SDC4, SEMA3D,
SEMA3E, SEMA3F, SEMA7A, SEPTIN11, SEPTIN5, SERINC3, SERPINE1, SERTAD2, SERTAD4, SETBP1, SETDB2, SGK1, SGMS2, SGPL1, SGPP1, SH2B3, SH3GL1, SH3KBP1, SLC12A4, SLC16A10, SLC18A1, SLC20A1, SLC30A4, SLC35F5, SLC38A7,
SLC40A1, SLC4A2, SLC5A3, SLC5A7, SLC66A3, SLC6A8, SLC7A5, SLTM, SMAD9, SMTN, SMURF1, SMYD5, SNAPIN, SNTA1, SNX24, SNX30, SNX7, SNX9, SOAT1, SOCS5, SORBS1, SORD, SP100, SPART, SPECC1,
SPG11, SPG21, SPIRE2, SPRY1, SPTBN1, SQSTM1, SRF, SSPN, ST3GAL2, ST3GAL5, STAM, STAT2, STEAP3, STK40, STMP1, STOML1, STON1, STX3, STX8, STXBP3, SUN2, SVEP1, SWAP70, SYDE1, SYK,
SYNE1, SYNJ2, TAGLN, TAGLN2, TANC2, TAOK3, TAP1, TAP2, TAX1BP3, TBC1D5, TBC1D9B, TEAD3, TENT5A, TEX264, TGFB1I1, TGFB3, TGM5, THBS2, TIMP2, TIMP3, TINAGL1, TLE4, TLN1, TLR3, TM4SF1,
TMCO4, TMEM106A, TMEM119, TMEM140, TMEM183A, TMEM200A, TMSB4X, TNFAIP1, TNFRSF12A, TNK2, TNRC18, TNS1, TNS2, TNS3, TOR1AIP2, TOR3A, TPM1, TPM2, TRIB2, TRIM16, TRIM21, TRIM47, TRIM56, TRPM7, TSPAN5,
TTC28, TTC3, TTYH3, TUG1, TULP4, UACA, UAP1L1, UBA7, UBE2L6, USP18, USP22, UTRN, VASN, VASP, VCL, VDAC2, VEGFC, VEZF1, VGLL3, VIM, VMP1, VPS13C, VPS26C, VPS33A, VPS8,
WASHC2C, WASHC5, WDFY1, WDR1, WDR81, WNT16, WWC2, WWP1, WWP2, XAF1, YWHAH, ZBTB20, ZCCHC2, ZFP57, ZFP90, ZFYVE26, ZNF365, ZNF521, ZNF710, ZNF827, ZNFX1, ZXDC, ZYX, ZZEF1
